LJP008 HCC515 24H-entinostat-3.33
Homo sapiens, Enrichr library LINCS L1000 Chem Pert

Set type: genes differentially expressed after treatment with a drug or compound
Resource: https://clue.io/

Up-regulated or higher (92):
F2RL1 KRT14 VCAN MAF SATB2 PPP3CA LPAR6 CXCL8 HBB ENAH ELK3 SPARC PLAT TBPL1 SC5D OSBPL10 TSC22D1 SAT1 CTBP2 NIPSNAP1 PRAF2 SST HPCAL1 TUBB2A ENO2
UBE3C RRAGD ME1 TCF7L2 PSAP KCTD14 ITGB5 APLP2 ATP2B1 KRT6B NEFL DIPK1A TSPAN13 GAB2 HMOX1 EFNB2 GULP1 SYBU SRD5A1 PRUNE2 GNB5 KLF6 UCHL1 HSPA6 STAT1
STX1A ALCAM ACVR1 AKAP12 DPYSL2 NEBL TGFA TUBA1A IFI6 PLIN2 RNF128 COL1A1 PALLD SPOCK1 RGS2 ANO10 IGFBP2 ARL4C PLAU RETREG1 PRKACB STC1 TPD52 CD200 POPDC3
PFKM MME SERPINE2 SERPINB9 B4GALT6 DUSP6 PHLDA2 CCNG2 HLA-DQA1 GLIPR1 GDPD5 STXBP1 FHL1 SLC1A4 CCN2 IER3 CDKN1A

Down-regulated or lower (46):
COMT, CCR7, EIF5, KIF14, PLK1, ATF5, PCNA, DHFR, GINS2, HELLS, RRM2, ERBB2, HOPX, JADE2, IGHMBP2, TYMS, CDC50B, MELK, CCNA2, S100A12, PURA, COL4A2, LTF, CLU, APOBEC3B,
GRWD1, SUV39H1, MCM5, KIF20A, TOP2A, KANSL2, DICER1, NR2F2, LUC7L3, MCM2, CCND2, CBX5, CRISP3, HLA-DQB1, AKR1C2, SAMSN1, USP1, TP53, AKAP8, ZIC1, POLE2
